Organism: Homo sapiens
Source: Enrichr library HDSigDB Human 2021
Set type: gene signatures collected for Huntington's disease research
Resource: https://www.hdinhd.org/

Genes (532):
SLC5A11, RNASEH1, MAP4K5, ENOPH1, GIPC1, CD33, MRPS10, GNA13, BLOC1S5, LPP, THAP12, COMMD3-BMI1, ADPRM, PATJ, UBE2D3, ZNF641, HSPA14, SEPTIN7, PPHLN1, CDK6, SLC38A11, G3BP1, TRIP13, CEP135, NCBP2,
SFPQ, CEP350, PTMA, GRAMD1C, H4C6, PSMD6, RPUSD4, PSMA4, PAICS, MYCBP2, CDCA5, TNFRSF9, SSRP1, GNE, CEACAM7, ADO, STIL, RIOX1, KBTBD11, PIM1, ATP5F1B, MFF, PHF21A, HSPH1, PAIP2,
MYCN, RECQL, ADCY3, NABP2, ZMYM4, ASB1, TNFRSF10C, NCOR2, ANK3, AMY2A, VCP, FAM13B, ATP6V1G1, NEK1, CDKN3, HBD, NFKBIZ, DNAJC14, DYRK1A, AGTPBP1, PRKRA, CD69, TNFRSF10A, VBP1, FLNB,
LEMD3, PRDM8, CCNB2, RARS1, BZW2, RAPGEF6, FBXW7, PCF11, ZYG11B, CCDC59, PRG4, MRPS17, CDC123, RBM15, DSCC1, CEACAM5, SYNCRIP, LSM5, COBLL1, IPCEF1, SNRK, GEMIN2, CPSF6, RPS6KB1, DCUN1D5,
BIRC6, LACTB2, E2F1, ATP2C1, NME2P1, MRPL13, CYP1A1, ASCC3, SDR16C5, GLO1, CD44, PHIP, CGGBP1, SUZ12, TRRAP, DTX1, H4C11, UBAP2, TMX2, CD164, EIF4G2, ILDR1, CLIC6, ZDHHC20, UGGT1,
SCOC, NFIX, IFT25, ZFHX2, SLAIN1, EXO1, NDFIP2, HYAL3, CEACAM6, NIP7, NCK2, BAZ1A, RAB5C, NIPSNAP2, SKA1, C1QL2, SCD, HAUS2, TRNT1, VAMP7, BCCIP, GTF2F1, LYSMD2, FARSB, VCF1,
TFRC, KCTD20, MYH10, HCFC1, IL2RA, UBE2G1, BUB1B, PAPOLA, MRPL11, PCMT1, MKLN1, RAB3GAP1, STK17B, RSBN1, NOP58, IFRD1, CEP152, MELK, TNPO1, NOL7, RCC1, POLR1B, COXFA4, POLR2C, GNAS,
MTHFD2, ARMCX2, MOB1B, SP3, CDCA2, IL38, MAP3K9, SLC25A36, RPL27A, GPX7, ZWINT, CDK1, CENPA, H4C14, TSPAN5, LCN12, PSG4, ZNHIT3, HMMR, EXOSC6, OPRD1, SREBF2, RPA3, UBE2J1, PCNP,
MAT2B, DTNBP1, NCBP2L, KIF15, GORAB, COMMD8, TNFRSF10D, TYMS, INSL3, OCIAD2, DLAT, STIP1, NAP1L1, LAPTM4B, H4C12, GSPT1, TK1, H4C15, PYCR1, TWNK, ASPM, AMY1A, UBE2N, DTL, H4C4,
CCT8, DUSP12, MCFD2, KIF1C, MRS2, ASXL2, HSPA9, FHIP2A, EIF4EBP2, RPS6KA3, MED12, PSMA3, PIGY, SLC1A5, SPAST, PHF12, ABCE1, NCAPG, GYPC, VEZF1, STAT1, TMEM106C, DCTPP1, TAF5L, CNN3,
AMY2B, NAE1, SLK, INTS6, TOMM20, EXTL2, PMPCB, TPX2, KYAT3, EFHB, DOCK10, C1QBP, LTBP2, VCAM1, COMMD10, CHD7, GALK2, PDIK1L, LDHA, ZNF800, PSG3, UBE2T, IGSF9B, ITCH, CFAP47,
HSP90AA4P, CCDC162P, NET1, ATP6AP2, BNIP2, KHDRBS1, ITGB1BP1, NUSAP1, KIF1A, AMY1C, MSN, UQCRH, PUM3, DCK, LCOR, MAD2L1, RBMX, EAF2, RPL34, LCLAT1, TTK, DDX47, MRPS28, RIMS4, VANGL2,
HOXB4, MSH6, ANXA11, H4C8, ABCB10, SLC5A8, ITK, DLGAP5, DPM1, TIMELESS, H4C13, CCND2, XPO1, STK26, JAZF1, DENR, TNFSF10, PPP4R3B, TRIM44, OXR1, RRP15, LEF1, RAB10, KIF2C, IMPA1,
BRD4, RAB2A, E2F2, UBR7, MARCHF7, IL4R, CSNK1G3, UBE2NL, NME1-NME2, HBE1, RBM45, DUSP8, RCL1, NFKBIA, ARL6IP1, PGM2L1, MSL3, SIGLEC6, PTGER4, PSME1, EXOSC3, UHRF1, JCHAIN, UBE2K, OTUD4,
KIF11, YWHAQ, SETDB2, BIN2, TP53, NUFIP2, DUSP4, H4C3, APOLD1, H4C2, STAG2, MRPL1, TDRD1, KIF20A, IFT38, HACD4, ESRP1, TOPBP1, PI4K2B, HBB, UBE2C, NAPSA, AUH, LMBRD1, ABI1,
SETD3, TMEM200A, KIF14, POLE3, MCM4, PUS7, AHRR, GPN1, ACOT7, TNFRSF10B, GRPEL2, TPR, CEP55, ICA1L, RDH10, USP1, CAV3, SPATA13, CAND1, VDAC2, RNF141, H4C16, TENT4A, CCDC71, MAPK1,
NIN, RICTOR, COMMD2, RRM1, ACTR6, SDE2, TAOK1, CASD1, URI1, KLF2, SGPP1, MAP4, PKD2, PAN3, WDFY1, SH2B3, GINS2, ACAT2, PDHX, BUB1, SERBP1, PSG8, RMI2, ATP5PD, MFHAS1,
CAPZA1, AMY1B, TMEM237, NCAPD3, COQ10B, SNRPC, TAPBP, CENPF, SRPK1, SEPTIN2, SERPINE2, RNF216, NCOA4, POLQ, PSG7, KIF2A, SUB1, SDAD1, TM2D1, EIF4A2, POLR2B, H4C9, H4C1, CD47, NKRF,
UQCRHL, NUP205, TTC19, TUBB2B, UCHL5, CHD1, RAB38, CEACAM1, ZNF106, TRIM37, CDK12, RPLP1, SLC25A46, TARS1, ZNF346, TRIM38, DEK, SLC35C1, MIS18BP1, TAF15, MYB, EBNA1BP2, BMI1, GATAD2B, RDM1,
GALM, RTCA, ZNF507, CHEK1, RHPN2, MTRR, SLC35B3, METTL5, SP4, ZMYM2, PSG6, RHPN2P1, MRPL3, FBXO7, SORBS1, RPP40, LTV1, DCUN1D1, DDIAS, NUP155, NME2, CKAP2L, MGST3, NDUFB5, PSG9,
H4C5, PDCD10, MRPL32, HPSE, STRAP, CPT1B, TOP2A, PSIP1, GGNBP2, PSMA2, SPC25, CUL5, GOLGA7, GTPBP4, PSMD11, PSG1, EEF1E1, LDLR, MRTO4, CCDC120, SMG1, CMC2, SRSF2, NTAQ1, PPP1CC,
MYBL2, ERH, HNRNPR, ITPR1, HSP90AA1, CENPE, ARHGAP12

Gene list: Genes Down-Regulated In HDACi-4b Treated PBMCs From Friedreich Ataxia Carriers Vs Controls GSE30933
Study: GSE30933
